# PRICKLE3

Organism: Homo sapiens
Source: Harmonizome dataset CM4AI KOLF21J CRISPRi Gene Perturbation Atlas
Set type: gene perturbation
Association: gene-gene perturbation associations by differential expression of gene A following perturbation of gene B
Measurement: gene expression by RNA-seq

prickle homolog 3 (Drosophila). LIM domain only 6 is a three LIM domain-containing protein. The LIM domain is a cysteine-rich sequence motif that binds zinc atoms to form a specific protein-binding interface for protein-protein interactions. [provided by RefSeq, Jul 2008] (NCBI Entrez Gene Database, 4007)

Increased expression (247):
PRB1, OR52A5, TNFRSF6B, BTC, FABP1, PDYN, MILR1, PGBDF, UNC13C, RASA4B, TMEM100, FAM90A1, CD19, KNG1, ARHGDIB, MYT1L, HRH1, COL7A1, RNF17, CD93, MYO7B, PARP3, VTN, FAM167A, OR52H1,
SCNN1G, NEU4, MYO16, GALR3, CPLX1, PRR22, LVRN, HIC1, GPAT2, FGF8, PCDHGA12, SMCO1, SNAI2, PRDM16, MUC22, FABP4, GPR26, REN, NRROS, MS4A18, RGPD3, OCSTAMP, LRRIQ4, GNRH1, LRRC63,
HBZ, DSPP, EXOC1L, ALX3, PNLIPRP1, MYH1, CXCL13, KRT80, TMPRSS5, TMPRSS4, CIMIP2C, ASB9, C10orf53, DOK2, MISP3, CCDC9B, STRIT1, DPEP2NB, ADAMTSL4-AS2, SMIM45, POU2AF2, GLYATL1B, TENT5D, KASH5, CFAP119,
H2AJ, SMIM38, ZNF441, OR51M1, PRRT4, RNF113B, PDE1B, TPTE, TLR1, IL5, OLAH, OR7C1, MAGEB1, CLDN5, CFAP99, PRR18, S100B, GCSAM, KCND3, KCND1, REP15, FAM228A, F5, PARVG, CSAG3,
DLK2, MOV10L1, BARX2, PCDHA3, HSPA1L, FAM135B, GNG8, CHRNA1, ELN, UTS2R, FGR, RBM20, KLHDC8A, GPR50, SDS, PRTN3, FZD1, PLGLB2, RGS8, EPX, EGR2, KLK11, DES, UGT2B15, THTPA,
KLF4, CLDN34, SLC7A9, MKRN3, OR2AK2, MRLN, CLEC4C, MYF6, PEBP4, ITGBL1, TRIM55, PPP1R14D, PDZRN4, PSORS1C1, OR13G1, RHOJ, XCR1, CDH10, NLRP7, IFITM10, CCDC78, SLC46A3, GPRC5D, TTC22, SMPD3,
CEACAM20, STOML3, CHST5, VWC2L, NRGN, PITX2, AMIGO3, CYP3A43, TNS2, THEM6, ACTR3C, RIN1, NPAS4, GPR142, GPR146, APOL1, ASAH2, NKX6-1, ABCD2, TRAM1L1, RTN4RL1, REG1A, WDR3, FGF22, FAM133A,
KANK4, NAP1L5, ZNF175, PTCD3, GTF3C2, PTPRA, LRRTM2, FUOM, GARIN1B, ZNF782, H2AC4, FCSK, DNALI1, ANKRD35, MYL6, MGAT4B, PARG, RASGEF1C, H2AZ1, AURKC, ATP6V1F, LSR, INTS5, AP2M1, ATP5MC2,
CAMK4, MED22, DMKN, NDUFV1, DISP2, SULT2B1, VMAC, FBXO15, DNAJC28, INO80, SYN1, GABRA2, PXDNL, METTL1, NACA, RFXAP, ZGPAT, ATP5MC3, BPNT1, DCAF12, MRPS26, MRPL15, PPP1R14B, RB1, CD247,
BRAF, CUX1, AGPAT3, UQCRC1, ATG3, EPB41L1, RAPGEF5, TYK2, GDF3, PSMG4, SWI5, GLRX3, CAP2, RPSA, REC8, PCOLCE, CALU, KCNK13, SSTR2, CUTA, BAK1, RBMX

Decreased expression (136):
HHAT, FAM222A, SPMIP6, PPP1R9B, BMP4, MYL5, PANX2, EPHA10, TIFA, RNF112, AGFG2, PRAM1, TMEM86B, CACNA2D4, ZNF296, GPNMB, ANXA9, BTBD19, TMEM88, POU5F2, SHISA8, NPIPA8, INSYN2B, MATCAP2, WASHC3,
GOLGA6L7, ADGRG3, HTR3E, ARHGAP15, RBM44, IDO2, AKR1D1, MAP1LC3C, SLC5A4, NOXO1, BAAT, HSPB2, CPZ, LMOD2, CD248, MEIS2, JSRP1, F10, CD200R1, AQP4, RAB27B, CLEC4A, ERICH6B, SFRP5, TEKT2,
STRC, HASPIN, ZNF135, CUL1, TUBB2A, PDGFRL, FHIP1B, CCDC80, CACNA1C, EPN2, ZNF429, FAM169A, SLC43A1, ZNF7, ZNF462, PLCB1, TSHR, FBLN5, ADCK5, ERCC6L2, HDAC8, POGLUT3, ZNF696, TRAPPC11, NPL,
ZFAT, SLC25A44, PLA2G3, HDHD3, KCTD17, CLPTM1, MPPE1, ANP32A, NXPH2, ARHGAP27, C7orf78, USP39, RAB9B, PPP4R3A, IGSF23, ABCA12, ZNF124, DCAF12L1, C16orf96, CACNG8, SLC2A1, PKN2, PPP1R8, ACTN2, MANBA,
MBIP, NPIPB12, DSCAML1, GLMP, ZNF2, PIGB, KAT6B, ZBTB7C, SERINC5, FIGNL2, CERCAM, DEUP1, TRIM56, MYOM1, PCDHA4, SIRAL1, TMCO4, HEPH, SBF2, APLF, SEL1L3, DSG2, KDM2B, KIF5B, AKAP7,
PAPPA, ATG13, USP43, SLIT1, PPM1B, RHBDL2, LONP2, KLHL2, SNRNP48, TYW1, ACTR2
